Gene set: JAS07-006
Species: Homo sapiens
Database: Enrichr library LINCS L1000 Chem Pert Consensus Sigs
Set type: genes differentially expressed after treatment with a drug or compound
Resource: https://maayanlab.cloud/sigcom-lincs/#/Download

Up-regulated or higher (247):
ABCG2, ACACA, ACTA1, ACTC1, ADAMDEC1, ADAMTS1, ADAMTS5, AIM2, AK1, AKAP9, AKR1B10, AKR1C3, ALDH1A1, ALDH3A1, ALOX5AP, AMDHD2, AMIGO2, APOBEC3G, ARPP19, ASNS, ATF7IP, ATP2A1, AUTS2, BASP1, BPGM,
BSG, BTBD2, C1QA, CA11, CA12, CAPG, CAPNS1, CASC3, CASD1, CCL5, CD14, CD177, CD79A, CD8A, CDK6, CHGB, CHST2, CKAP4, CKB, CKM, CLASRP, CLCA2, CLDN7, CLIC3, CLIP3,
CLNS1A, CNOT4, CNPY3, COG5, COL4A6, CPSF1, CRYAB, CST7, CSTA, CXCL11, CYC1, DEPTOR, DES, DHPS, DLD, DMD, DNASE2, E2F2, EDEM1, EFEMP1, EHBP1, ELP1, ELP5, EML3, ENO2,
ENPP2, ETHE1, EXT1, FAM3C, FBN2, FGFBP1, FKBP11, FZD2, GAB2, GALNT14, GALNT7, GANAB, GNA11, GNLY, GOLGA4, GPD1L, GRAMD4, GRIA2, GSDME, GSTP1, GZMA, GZMB, GZMH, HACD1, HAS2,
HDDC2, HLA-DMA, HSPB7, IDO1, IFITM1, IFITM2, IFITM3, IGFBP2, IGFBP6, IL2RB, IRF2, KCNMB1, KDELR1, KIF20A, KLHL41, KLK5, KLRK1, KRT13, KRT14, KRT16, KRT6A, KRT6B, LDOC1, LGALS8, LMNB2,
LRP5, LTF, LY6E, MALL, MAP7, MED24, MEIS2, MICAL3, MICALL1, MKNK1, MLLT11, MS4A3, MSRB2, MTA1, MYL1, MYL6B, MYOT, NARS2, NAV3, NDRG1, NDUFA3, NES, NKG7, NNT, NOP53,
NR1H2, NRCAM, NT5DC2, NTS, NUCB1, ODC1, P2RX4, PAK1, PCBP2, PCBP4, PDE4DIP, PFKM, PFN2, PI3, PIGR, PITX1, PITX2, PKM, PLD3, PNMA2, POLR2I, POSTN, PRAME, PRF1, PRMT1,
PRPF8, PRUNE1, PRUNE2, PSG5, PSMD10, PUF60, PYCR1, RAD23A, RALGDS, RARRES1, RASA1, RELB, RIMS3, RNH1, RNPEP, RPS5, S100A14, S100A6, S100A9, SELENBP1, SELENOP, SERPINB2, SETBP1, SI, SINHCAF,
SLC11A2, SLC16A1, SLC1A3, SLC2A5, SLC4A4, SLC6A8, SLC7A5, SLN, SLPI, SOX11, SPRR1B, SRC, ST6GALNAC4, STC2, STK26, STMN4, TARP, TCAF1, TCL1A, TCTA, TGM2, TM4SF20, TMEM132A, TNFSF10, TNNC1,
TNNC2, TNNT1, TPD52L1, TPM2, TRAPPC3, TRIM16, TRIP6, TRPM2, TSC22D1, TSKU, TTN, USP3, VEGFA, VLDLR, VPREB1, VPS28, VPS51, WFDC2, YBX3, YME1L1, YWHAH, ZNF428

Down-regulated or lower (247):
LDLRAD4 CCN1 VCL KLF6 CYCS F2RL1 ORC6 TMEM63A G0S2 PHF20 TSPYL5 CRIP2 ENOPH1 MT1HL1 HECA LYZ CAST SPARC ICAM2 TFPI LHFPL6 APOLD1 ALB PAH HELLS
FABP4 SDC2 FRZB DCXR CTSK NFIB TYRP1 GNG11 ANXA1 GPM6B MT1F CCNH CD52 PRKACB HHEX CD302 ARHGAP29 ROBO1 TOX3 ASPN PRPS2 EPCAM ZNF721 HSD17B7 RGCC
ARL6IP1 SRPX NUP85 HMOX1 TUBB2B PCM1 FBXW12 SFXN3 ADGRG2 QPCT SGK1 A2M ID1 EIF5A ADGRG6 RBM3 ARHGEF40 BGN RAB11FIP1 PPIF DHRS2 MYH10 RGS1 LIMS1 NPTX2
KRT2 HAUS2 AEBP1 CXCL12 PDGFRL RBP1 GDF15 KDM3A ATP8B1 RRAGD EDNRA CUX2 COL10A1 BID CXCL14 ZBTB20 TUBB2A BARD1 ATF3 DNAJA3 EMP2 BBX MSH2 C7 NOTCH2NLA
NOLC1 TMT1A NANS GCA TAGLN GGCT ATP6V0B PCDH17 STX7 CPB2 BIRC3 CD93 MCOLN1 SIM2 IL1R1 THBS1 BEX1 NRN1 CBX3 ADIRF TCF7 BCAS1 HSD17B2 PPP1R16B AKIRIN1
PELI1 PF4 PID1 XPNPEP1 MTF2 SWAP70 ANGPTL2 MGP DKK3 MSLN SGCE KCNJ16 PRPF40A CPT1A UBE2E3 LSM5 FAM13B ADD3 FGFR1 EGR3 CD36 TXNDC9 MGLL RAPGEF5 NUP93
TMEM204 HBB BRCA1 NEBL CXCL8 CPE ATP6V1G1 ELOVL2 RAP1B COL11A1 THBD IFI27 MAP1LC3B MMP3 FKBP5 PRKD3 EGR2 ECM1 ACAT2 PNN PLLP RABGGTB YWHAB MICAL2 ASCL1
WIPI1 EVI2A GREM1 GOLT1B HSPA1A UPP1 MT1M ANXA5 NUAK1 AZIN1 MYH11 IGF1R SPINK2 RELN HOPX MPC1 CYP4B1 CDKN1B ABHD2 LMO2 THBS2 FOSB COMP CLGN BPHL
ACTA2 SPINK1 IL6ST NAP1L1 HOMER1 DNAJB1 RPA3 PLIN2 DIP2A PIPOX TOB1 NPY1R RAP2A GGH RGS16 GMDS MFAP3L ATG3 RUFY2 MT1E FGFR3 CCN2 ENPP1 ZBTB16 E2F3
IFI6 LY75 INSR ADGRF5 ABLIM1 NDE1 SKAP2 SLC12A2 CSGALNACT2 AREG CBR3 DPY19L1 MOXD1 HAT1 HAL ACKR3 STK10 PHTF2 ACVR1 ZNF160 CCNE2 MYBL1
